Organism: Homo sapiens
Source: Harmonizome dataset Carcinogenome Chemical Perturbation Carcinogenicity Signatures
Set type: small molecule perturbation
Association: gene-small molecule perturbation associations by differential expression of gene following small molecule perturbation
Measurement: gene expression by L1000 assay

Increased expression (98):
- PLCB3 (phospholipase C beta 3)
- SPAG4 (sperm associated antigen 4)
- POLD4 (DNA polymerase delta 4, accessory subunit)
- DNAJB2 (DnaJ heat shock protein family (Hsp40) member B2)
- AGR2 (anterior gradient 2, protein disulphide isomerase family member)
- DYRK3 (dual specificity tyrosine phosphorylation regulated kinase 3)
- NR3C1 (nuclear receptor subfamily 3 group C member 1)
- UBQLN2 (ubiquilin 2)
- E2F2 (E2F transcription factor 2)
- CCP110 (centriolar coiled-coil protein 110)
- TCTN1 (tectonic family member 1)
- GNAI1 (G protein subunit alpha i1)
- APBB2 (amyloid beta precursor protein binding family B member 2)
- KLHL9 (kelch like family member 9)
- ZDHHC11B (zDHHC palmitoyltransferase 11B (putative))
- CASP10 (caspase 10)
- REG1A (regenerating family member 1 alpha)
- REG3A (regenerating family member 3 alpha)
- TPD52L2 (TPD52 like 2)
- ENOSF1 (enolase superfamily member 1)
- TM4SF20 (transmembrane 4 L six family member 20)
- MELK (maternal embryonic leucine zipper kinase)
- EVI2B (ecotropic viral integration site 2B)
- DOK4 (docking protein 4)
- BSCL2 (BSCL2 lipid droplet biogenesis associated, seipin)
- VPS35L (VPS35 endosomal protein sorting factor like)
- SIL1 (SIL1 nucleotide exchange factor)
- CHRNB1 (cholinergic receptor nicotinic beta 1 subunit)
- AGPAT2 (1-acylglycerol-3-phosphate O-acyltransferase 2)
- FAM13A (family with sequence similarity 13 member A)
- SPX (spexin hormone)
- SLC26A1 (solute carrier family 26 member 1)
- CAMLG (calcium modulating ligand)
- ASPHD1 (aspartate beta-hydroxylase domain containing 1)
- HOXC6 (homeobox C6)
- THNSL2 (threonine synthase like 2)
- HOXA3 (homeobox A3)
- BMP8B (bone morphogenetic protein 8b)
- NDUFS8 (NADH:ubiquinone oxidoreductase core subunit S8)
- SPA17 (sperm autoantigenic protein 17)
- ABCA8 (ATP binding cassette subfamily A member 8)
- BCORL1 (BCL6 corepressor like 1)
- DLX2 (distal-less homeobox 2)
- BMP3 (bone morphogenetic protein 3)
- EVI2A (ecotropic viral integration site 2A)
- FBXW7 (F-box and WD repeat domain containing 7)
- SPATA7 (spermatogenesis associated 7)
- RHOBTB1 (Rho related BTB domain containing 1)
- SP3 (Sp3 transcription factor)
- TPPP (tubulin polymerization promoting protein)
- GDE1 (glycerophosphodiester phosphodiesterase 1)
- HOXC8 (homeobox C8)
- TPPP3 (tubulin polymerization promoting protein family member 3)
- ST18 (ST18 C2H2C-type zinc finger transcription factor)
- KRABD4 (KRAB domain containing 4)
- ASPA (aspartoacylase)
- PCDHB13 (protocadherin beta 13)
- TCAP (titin-cap)
- NDOR1 (NADPH dependent diflavin oxidoreductase 1)
- KIF3A (kinesin family member 3A)
- GSDME (gasdermin E)
- CATSPERZ (catsper channel auxiliary subunit zeta)
- CDK2AP2 (cyclin dependent kinase 2 associated protein 2)
- PHKG1 (phosphorylase kinase catalytic subunit gamma 1)
- CTNNA3 (catenin alpha 3)
- TRIM66 (tripartite motif containing 66)
- ZC2HC1C (zinc finger C2HC-type containing 1C)
- ACBD3 (acyl-CoA binding domain containing 3)
- EID1 (EP300 interacting inhibitor of differentiation 1)
- TSPAN12 (tetraspanin 12)
- MNS1 (meiosis specific nuclear structural 1)
- PLA2G2A (phospholipase A2 group IIA)
- MUC3B (mucin 3B, cell surface associated)
- SPAG16 (sperm associated antigen 16)
- HSD17B14 (hydroxysteroid 17-beta dehydrogenase 14)
- NDUFB11 (NADH:ubiquinone oxidoreductase subunit B11)
- ELMO3 (engulfment and cell motility 3)
- FOXJ1 (forkhead box J1)
- CEPT1 (choline/ethanolamine phosphotransferase 1)
- LYRM1 (LYR motif containing 1)
- ZBTB20 (zinc finger and BTB domain containing 20)
- TUBA4B (tubulin alpha 4b)
- MTUS1 (microtubule associated scaffold protein 1)
- MUC13 (mucin 13, cell surface associated)
- DPEP1 (dipeptidase 1)
- TMEM135 (transmembrane protein 135)
- RNASE12 (ribonuclease A family member 12 (inactive))
- PELI2 (pellino E3 ubiquitin protein ligase family member 2)
- RFX2 (regulatory factor X2)
- CD70 (CD70 molecule)
- DNAH17 (dynein axonemal heavy chain 17)
- CNRIP1 (cannabinoid receptor interacting protein 1)
- IFNAR2 (interferon alpha and beta receptor subunit 2)
- KIFC3 (kinesin family member C3)
- DOK2 (docking protein 2)
- ZBP1 (Z-DNA binding protein 1)
- HS1BP3 (HCLS1 binding protein 3)
- DNAJC4 (DnaJ heat shock protein family (Hsp40) member C4)

Decreased expression (54):
- GRWD1 (glutamate rich WD repeat containing 1)
- KRT14 (keratin 14)
- HEATR1 (HEAT repeat containing 1)
- CDC45 (cell division cycle 45)
- CDKN1B (cyclin dependent kinase inhibitor 1B)
- SCYL3 (SCY1 like pseudokinase 3)
- TMEM43 (transmembrane protein 43)
- MAPKAPK3 (MAPK activated protein kinase 3)
- NT5DC2 (5'-nucleotidase domain containing 2)
- ACAA1 (acetyl-CoA acyltransferase 1)
- KRT6A (keratin 6A)
- REXO2 (RNA exonuclease 2)
- KRT5 (keratin 5)
- KRT6B (keratin 6B)
- HIF1A (hypoxia inducible factor 1 subunit alpha)
- SERPIND1 (serpin family D member 1)
- SPRR3 (small proline rich protein 3)
- MAP4K4 (mitogen-activated protein kinase kinase kinase kinase 4)
- AGMAT (agmatinase (putative))
- VMP1 (vacuole membrane protein 1)
- MPZL2 (myelin protein zero like 2)
- AHSG (alpha 2-HS glycoprotein)
- APOA2 (apolipoprotein A2)
- SPRR1B (small proline rich protein 1B)
- PSMD6 (proteasome 26S subunit, non-ATPase 6)
- SERPINB4 (serpin family B member 4)
- S100A2 (S100 calcium binding protein A2)
- SPINK5 (serine peptidase inhibitor Kazal type 5)
- SERPINB3 (serpin family B member 3)
- SCAP (SREBF chaperone)
- PSMA3 (proteasome 20S subunit alpha 3)
- NOP16 (NOP16 nucleolar protein)
- TYR (tyrosinase)
- PI3 (peptidase inhibitor 3)
- FIRRM (FIGNL1 interacting regulator of recombination and mitosis)
- SERPINA1 (serpin family A member 1)
- GINS1 (GINS complex subunit 1)
- FAM107A (family with sequence similarity 107 member A)
- CTPS1 (CTP synthase 1)
- DDX47 (DEAD-box helicase 47)
- CD320 (CD320 molecule)
- TTC4 (tetratricopeptide repeat domain 4)
- LYPD3 (LY6/PLAUR domain containing 3)
- ORM1 (orosomucoid 1)
- NDP (norrin cystine knot growth factor NDP)
- S100A7 (S100 calcium binding protein A7)
- FOSL1 (FOS like 1, AP-1 transcription factor subunit)
- CCL18 (C-C motif chemokine ligand 18)
- NETO2 (neuropilin and tolloid like 2)
- DCT (dopachrome tautomerase)
- TOMM70 (translocase of outer mitochondrial membrane 70)
- ORM2 (orosomucoid 2)
- ADH7 (alcohol dehydrogenase 7 (class IV), mu or sigma polypeptide)
- MCM5 (minichromosome maintenance complex component 5)

Gene set: CRCGN015_MCF10A.TP53.M_24H:E12
4,4'-methylene-bis(2-methyl?aniline) 11.22 um perturbation at 24 h in MCF10A.TP53.M (Carcinogenome)
